Organism: Homo sapiens
Source: Harmonizome dataset CMAP Signatures of Differentially Expressed Genes for Small Molecules
Set type: small molecule perturbation
Association: gene-small molecule associations by differential expression of gene following small molecule perturbation
Measurement: gene expression by microarray

Increased expression (98):
SULT4A1, RASSF8, LRRC41, SLC5A3, H2AC18, LZTS3, CHST5, NUDT18, MMP19, TPD52L1, PFKFB4, CDC42, GFPT2, TCP10L, DGKE, SMAD5, PPIL2, HLCS, GABRB2, MIOS, RASAL2, GPX2, EFR3B, ZNF154, KLK11,
ATP10B, CRYGD, SBNO2, HAB1, DNMT3A, ACTC1, CFAP69, FZD4, POU2F2, TAS2R4, CNNM4, DBNDD1, XPNPEP3, DNAJC6, LTBP1, SNAPC5, RAB3D, NPR2, RNF5, PPP2R5B, ALX4, RB1, FOXA1, SDHD, ZMIZ2,
MED25, CREM, MYO1E, CD248, H2AX, ACTN2, FBXL18, DEFA4, ARHGAP26, PKD1, FBXL7, IFNA17, MAL, POU5F1B, HYI, VASP, ENG, AMH, GRB7, TRIL, TCP11L1, INO80B, PODNL1, RANBP1, DCAF15,
KIF24, BLTP1, CILP, NFKBIB, KDSR, APPBP2, TMEM212, ITGB3, DGCR5, YWHAH-AS1, KIR2DS1, SLC17A7, PIGC, VSNL1, GPR22, TRAPPC14, DLK2, ZNF185, CNOT9, VWF, SIGLEC7, SAFB, KCNS1

Decreased expression (100):
- A1CF (APOBEC1 complementation factor)
- ABCA5 (ATP binding cassette subfamily A member 5)
- ABCC6 (ATP binding cassette subfamily C member 6)
- ACP3 (acid phosphatase 3)
- ACTR3B (actin related protein 3B)
- ADTRP (androgen dependent TFPI regulating protein)
- AIPL1 (AIP like 1 HSP90 co-chaperone)
- APBB3 (amyloid beta precursor protein binding family B member 3)
- ARL15 (ARF like GTPase 15)
- BICRA (BRD4 interacting chromatin remodeling complex associated protein)
- BIK (BCL2 interacting killer)
- C1orf56 (chromosome 1 open reading frame 56)
- CAPN5 (calpain 5)
- CCDC71 (coiled-coil domain containing 71)
- CDK3 (cyclin dependent kinase 3)
- CDKN1A (cyclin dependent kinase inhibitor 1A)
- CHRNA10 (cholinergic receptor nicotinic alpha 10 subunit)
- CHRNA5 (cholinergic receptor nicotinic alpha 5 subunit)
- CHST2 (carbohydrate sulfotransferase 2)
- CHST8 (carbohydrate sulfotransferase 8)
- CLCN2 (chloride voltage-gated channel 2)
- CNNM1 (cyclin and CBS domain divalent metal cation transport mediator 1)
- CNTN1 (contactin 1)
- CYP17A1 (cytochrome P450 family 17 subfamily A member 1)
- CYP2W1 (cytochrome P450 family 2 subfamily W member 1)
- DGAT1 (diacylglycerol O-acyltransferase 1)
- DZANK1 (double zinc ribbon and ankyrin repeat domains 1)
- EMSY (EMSY transcriptional repressor, BRCA2 interacting)
- EOGT (EGF domain specific O-linked N-acetylglucosamine transferase)
- EXOC6B (exocyst complex component 6B)
- FBXO31 (F-box protein 31)
- FBXW4P1 (F-box and WD repeat domain containing 4 pseudogene 1)
- FLT4 (fms related receptor tyrosine kinase 4)
- GABRA2 (gamma-aminobutyric acid type A receptor subunit alpha2)
- GMPPB (GDP-mannose pyrophosphorylase B)
- HRH2 (histamine receptor H2)
- HYAL3 (hyaluronidase 3)
- ICAM5 (intercellular adhesion molecule 5)
- INPP4B (inositol polyphosphate-4-phosphatase type II B)
- KIF1B (kinesin family member 1B)
- LSM14B (LSM family member 14B)
- MACF1 (microtubule actin crosslinking factor 1)
- MANSC1 (MANSC domain containing 1)
- MC1R (melanocortin 1 receptor)
- MCPH1 (microcephalin 1)
- MINAR1 (membrane integral NOTCH2 associated receptor 1)
- MIR22HG (MIR22 host gene)
- MUL1 (mitochondrial E3 ubiquitin protein ligase 1)
- MXD3 (MAX dimerization protein 3)
- NACA2 (nascent polypeptide associated complex subunit alpha 2)
- NOL6 (nucleolar protein 6)
- OASL (2'-5'-oligoadenylate synthetase like)
- PADI2 (peptidyl arginine deiminase 2)
- PIPOX (pipecolic acid and sarcosine oxidase)
- PLCB3 (phospholipase C beta 3)
- POLH (DNA polymerase eta)
- PRKCZ (protein kinase C zeta)
- PRSS53 (serine protease 53)
- RAB17 (RAB17, member RAS oncogene family)
- RAB3IL1 (RAB3A interacting protein like 1)
- RFNG (RFNG O-fucosylpeptide 3-beta-N-acetylglucosaminyltransferase)
- RNASEL (ribonuclease L)
- RNPEPL1 (arginyl aminopeptidase like 1)
- RSPH14 (radial spoke head 14 homolog)
- RTL10 (retrotransposon Gag like 10)
- SCAMP5 (secretory carrier membrane protein 5)
- SIGIRR (single Ig and TIR domain containing)
- SIGLEC15 (sialic acid binding Ig like lectin 15)
- SLC12A9 (solute carrier family 12 member 9)
- SLC35F6 (solute carrier family 35 member F6)
- SPAG7 (sperm associated antigen 7)
- STX17 (syntaxin 17)
- TAB1 (TGF-beta activated kinase 1 (MAP3K7) binding protein 1)
- TCTA (T cell leukemia translocation altered)
- TCTN2 (tectonic family member 2)
- TIGD6 (tigger transposable element derived 6)
- TIMM22 (translocase of inner mitochondrial membrane 22)
- TLR4 (toll like receptor 4)
- TM7SF2 (transmembrane 7 superfamily member 2)
- TMEM209 (transmembrane protein 209)
- TNFRSF14 (TNF receptor superfamily member 14)
- TRAIP (TRAF interacting protein)
- TRDMT1 (tRNA aspartic acid methyltransferase 1)
- TRIM25 (tripartite motif containing 25)
- TRPS1 (transcriptional repressor GATA binding 1)
- TRPV6 (transient receptor potential cation channel subfamily V member 6)
- TSC22D4 (TSC22 domain family member 4)
- TUBA3C (tubulin alpha 3c)
- USB1 (U6 snRNA biogenesis phosphodiesterase 1)
- VASH1 (vasohibin 1)
- VCPIP1 (valosin containing protein interacting protein 1)
- XYLT2 (xylosyltransferase 2)
- YPEL1 (yippee like 1)
- YY2 (YY2 transcription factor)
- ZBTB22 (zinc finger and BTB domain containing 22)
- ZFAND3 (zinc finger AN1-type containing 3)
- ZNF134 (zinc finger protein 134)
- ZNF304 (zinc finger protein 304)
- ZNF428 (zinc finger protein 428)
- ZNF74 (zinc finger protein 74)

Gene list: tiabendazole-2479
